Organism: Homo sapiens
Source: Enrichr library Gene Perturbations from GEO
Set type: genes differentially expressed after knockdown, knockout, mutation or overexpression of the named gene
Resource: http://www.ncbi.nlm.nih.gov/geo/

Up-regulated or higher (300):
WNT5A, LDLR, ACAT2, RPL13A, BIN1, NBL1, KLF6, PFKFB4, ERAP2, RPL4, ABCA1, COL6A1, CYBRD1, ACLY, SQLE, MT1A, PTOV1, HPCAL1, RPL5, EFHD2, TNIP1, COL3A1, PSMG2, ACO1, DHCR24,
DEGS1, RPS20, QARS, RPL38, PLAAT4, TMEM97, CST3, NOP53, TGFBI, EIF2S3, IER3, ANXA2P2, NUCB1, TPT1, CD44, PRDX5, NSDHL, AKR1C3, TSPAN9, CARHSP1, F2R, RPS25, SLC20A1, IL1B, ROCK2,
IL6, CCL2, CSNK1G2, GNAI2, RPL31, S100A10, COXFA4L3, SLC2A1, EFR3A, TIMP1, DRAM1, BTG1, MCM3, SRSF6, MARCKSL1, GJC1, RPL7A, RPS13, VEGFC, HLA-B, HLA-H, SERF2, EMP3, IFI27, GPX4,
RARRES2, RPL39, TM4SF1, LILRB3, ANPEP, TECR, H2BC12, MT2A, TUBA1A, C12orf57, UBB, LAMA5, FASN, PCOLCE, FTH1, NPC2, ARL6IP5, RPS3A, SRSF5, LUM, IFI6, H1-0, STAT2, LRRC17, HLA-A,
AKR1D1, RPS5, CEBPB, TMBIM6, SQSTM1, RPL19, TSPAN3, RPS12, SLC2A6, PSME1, ATP5MF, FAM177A1, LRRC74BNL, FLJ43681, SC5D, FAP, TRIM8, CRABP2, GABPB2, FSTL1, FSCN1, TMSB10, CEBPD, RRP7BP, RPL15,
KLHDC3, RHBDF1, RMI2, LPIN1, TNS3, GNS, S100A6, ACSS2, LY6E, SOD2, RPL27A, SLC44A1, SLC25A37, WBP2, MCM4, RAB31, LRP10, MSMO1, RPLP1, EMP1, S100A4, FAM111A, RPL37A, ATF4, IFITM2,
PKM, DPYSL2, NNMT, HMGA1, CTSL, RPS15, SRSF2, DPYSL3, TAGLN2, AKR1B1, PGD, BRD2, GSTP1, RPL23, FARSB, GNG11, MYH9, FEN1, PRNP, GRN, CLDN11, PCLAF, TST, RPS9, CCNI,
CTSB, MX1, TMEM59, ITPR3, LPXN, MCM5, IRF9, H4C3, NIBAN2, APP, RAC2, CXCL1, RPL22, CTDSP2, RPS10, COL7A1, QPRT, CSTB, RPL10A, RPL27, RPS27, ASF1B, S100A16, HMGCS1, TMEM158,
SUZ12, PAM, PGRMC1, RNASEK, ZFAND5, PDGFRB, IFNGR2, PHGDH, IRX3, BHLHE40, FADS1, PLAU, JUND, COL1A1, APCDD1L, NFKBIA, PDLIM1, RAMP2-AS1, RPL35, SH2B3, LGALS1, SCG2, HLA-E, EIF3L, MFGE8,
ALDH9A1, SRPX2, CD81, UBC, IFITM3, TIMP2, MSH3, RPS18, CDKN1A, B2M, RACK1, TGFBR2, IFITM1, TMEM123, RPL12, RN7SL1, IL18, INSIG1, RRAS, S100A3, ITGB5, SGCE, RPS11, BSG, IRF1,
ORC6, FDFT1, TK1, TKT, LRIG1, TWIST2, EIF4B, MCM6, DHCR7, NDUFB11, HMGCR, H3P6, B4GALT5, UHRF1, RNA28S5, PSME2, GAS6, RFTN1, SCD, RPL24, ACSL3, CFB, DEK, EEF1G, CCR6,
DBI, LOC729603, PET100, PSMB10, DDIT4, H3-3A, NFKB1, TMSB4X, GYPC, JUN, RPS6, NDUFA2, VASN, PFDN5, NDRG1, PSAP, SDCBP, DCBLD2, IGFBP6, PDCD7, SERPINE2, ATP6AP2, CXCL8, ZNF674, NDUFA3

Down-regulated or lower (300):
AARS1 ACAT1 ACTB ACTG1 ACTN1 ADISSP ADM ADSL AIMP2 ALKBH5 ANAPC13 ANKRD13A ANP32B ANXA1 ANXA2 ARHGEF2 ARPC1A ASNS ATIC ATP5F1A ATP5F1B ATP5PB ATP5PF ATP5PO ATP6V1F
AURKA AURKAIP1 AXL BAG3 BEX1 BOLA2 BOLA3 BOP1 BTF3 BUD31 C1QBP CALM3 CALR CAP2 CAVIN1 CAVIN3 CCDC59 CCDC86 CCN1 CCN2 CCT2 CCT7 CCT8 CDC20 CDC37
CDH2 CDK2AP1 CFL1 CHCHD2 CHLSN CKAP4 CKS1B CKS2 CLEC2D CNDP2 COL6A3 COMMD7 COPS3 COPS5 COX17 COX5A COX6C COXFA4 CRELD2 CS CSE1L CXCL12 CYC1 DAD1 DARS1
DDIT3 DKC1 DKK1 DNAJA1 DNAJB11 DNAJC8 DYNLL1 EBNA1BP2 EGR1 EIF3I EIF4G2 EIF5A EMC4 EMC7 EMD ENO1 EPRS1 ERH EXOSC3 EZR FHL2 FKBP4 GAPDH GARS1 GHITM
GNPDA1 GOT1 GPX1 GSPT1 GTF2A2 GTF3A GTPBP4 GYG1 HACD1 HDDC2 HINT1 HMGN1 HMOX1 HNRNPD HSP90AA1 HSP90B1 HSPA1B HSPA5 HSPA8 HSPA9 HSPB1 HSPD1 HSPH1 ID1 ID3
IGFBP3 IMP4 IMPDH2 IRAK1 JTB KIF20A LAIR1 LAMTOR1 LASP1 LDHA LONP1 LSM1 MANF MAPKAPK3 MAPRE1 MARCKS MDH1 MDH2 MED20 METAP2 METTL5 MRPL24 MRPL3 MRPL33 MRPL36
MRPL37 MRPS18C MTCH1 MYDGF MYG1 MYL12A MYL12B NDUFA8 NDUFAF2 NDUFB5 NDUFB8 NDUFS4 NDUFS8 NDUFV2 NHP2 NME1 NME1-NME2 NME4 NOL7 NOP10 NPM3 NUDC NUP37 NUP88 ODC1
P4HB PAM16 PAPSS2 PARK7 PCID2 PCNP PEA15 PFN1 PLIN2 PLSCR3 POLE4 POTEF PPA1 PPME1 PPP1R11 PPP1R14B PPP2CA PRC1 PRDX3 PRPS1 PRR13 PSMA5 PSMB5 PSMB6 PSMB7
PSMC1 PSMD6 PTTG1 PUF60 PWP1 RABEPK RAN RANGAP1 RARS1 REXO2 RND3 RPF2 RPL11 RPL41 RPL6 RPP21 RPP40 RPS2 RPS21 RPS24 RPS27A RPS27L RPS7 RPSA RPUSD3
RRAGA RSL1D1 SDF2L1 SDHB SEC11C SEC61A1 SEC61G SHMT2 SLC25A3 SLC25A39 SLC25A5 SLC35B1 SLC3A2 SLC52A2 SLC7A5 SLIRP SMS SNHG1 SNHG32 SNHG5 SNHG8 SNRPA1 SNRPB2 SNRPF SNRPG
SOD1 SPDL1 SPIRE1 SRM SRPRB SRRT SRSF9 SS18L2 STIP1 STOML2 STT3A SUMO3 TAGLN TBCA TFRC THOC7 TIMM10 TMA7 TMED10P1 TMED2 TMED3 TMEM126B TMEM147 TOMM34 TOMM40
TPM1 TPM2 TRAM1 TRIB3 TRIP13 TRIP6 TRMT112 TUBA1C TUBB3 TXN TXNDC17 UBE2M UQCC2 UQCRFS1 UQCRQ VDAC1 VDAC3 WARS1 WDR1 WDR18 YWHAQ YWHAZ ZFAS1 ZMPSTE24 ZNF593

Gene set: PRKCDBP KD human GSE50982 sample 1768
Study: GSE50982
